Organism: Homo sapiens
Source: Harmonizome dataset Carcinogenome Chemical Perturbation Carcinogenicity Signatures
Set type: small molecule perturbation
Association: gene-small molecule perturbation associations by differential expression of gene following small molecule perturbation
Measurement: gene expression by L1000 assay

Increased expression (12):
WIF1, PHKA1, MED28, TBX2, CCL2, ADGRE5, DCTN3, BLMH, LMO4, STOML2, DCXR, DNMBP

Decreased expression (35):
- CYCS (cytochrome c, somatic)
- MSMO1 (methylsterol monooxygenase 1)
- NPDC1 (neural proliferation, differentiation and control 1)
- HMGCS1 (3-hydroxy-3-methylglutaryl-CoA synthase 1)
- HMG20B (high mobility group 20B)
- TXNDC9 (thioredoxin domain containing 9)
- COG7 (component of oligomeric golgi complex 7)
- TCTA (T cell leukemia translocation altered)
- ACOX2 (acyl-CoA oxidase 2)
- FBXO7 (F-box protein 7)
- EIF5B (eukaryotic translation initiation factor 5B)
- GMPPB (GDP-mannose pyrophosphorylase B)
- RHOB (ras homolog family member B)
- COX5B (cytochrome c oxidase subunit 5B)
- ACTR8 (actin related protein 8)
- HIGD1A (HIG1 hypoxia inducible domain family member 1A)
- PIK3C2A (phosphatidylinositol-4-phosphate 3-kinase catalytic subunit type 2 alpha)
- GGCT (gamma-glutamylcyclotransferase)
- SKAP2 (src kinase associated phosphoprotein 2)
- HPR (haptoglobin-related protein)
- UFM1 (ubiquitin fold modifier 1)
- LIPT1 (lipoyltransferase 1)
- MT-ND5 (mitochondrially encoded NADH dehydrogenase 5)
- RANBP2 (RAN binding protein 2)
- SHC2 (SHC adaptor protein 2)
- CD81 (CD81 molecule)
- ACY1 (aminoacylase 1)
- CBX3 (chromobox 3)
- LZTFL1 (leucine zipper transcription factor like 1)
- MAD1L1 (mitotic arrest deficient 1 like 1)
- SPON1 (spondin 1)
- TAX1BP1 (Tax1 binding protein 1)
- PTPRK (protein tyrosine phosphatase receptor type K)
- ACSM5 (acyl-CoA synthetase medium chain family member 5)
- SATB2 (SATB homeobox 2)

Gene list: CRCGN015_MCF10A.WT.HP_24H:E01
tin (ii) chloride 99.96 um perturbation at 24 h in MCF10A.WT.HP (Carcinogenome)
